# GSE192771 2 V 3 SORAFENIB HUMAN

Organism: Homo sapiens
Source: Enrichr library RummaGEO DrugPerturbations 2025
Set type: genes differentially expressed after treatment with a drug or compound
Resource: https://rummageo.com/

Up-regulated or higher (970):
GADD45A, RSRP1, H3C7, ISG20L2, PARP6, CARS1, ZNF107, MED26, KCMF1, WTAP, CHKB, RBM48, DPF1, ZNF273, RPS6KL1, RASSF1, CDR2, THAP1, SLC22A15, E2F7, KRT80, PLA2G4F, CSF2RA, WHAMM, MAMDC4,
KHDC1, PAQR6, ARC, NPHS1, ZNF200, IQCC, ERO1B, AUNIP, IMPA1, PRR20G, ZNF274, SLAMF7, ISL1, TBC1D3L, CDCA7, APBB3, OSER1, CEBPG, RNF19B, RFPL4AL1, WDR53, NIBAN1, STX16, FOXD1, NR1D2,
YRDC, PPCDC, DRC7, MED15, PSMC3IP, ZBTB10, CLIC4, KCTD13, PXK, EFNB2, OMP, POLR3D, RNF166, GRIN2A, TNFRSF9, DNAJC25, WRN, KLF2, RGS16, FAM241B, ATP6V0D2, CIMIP6, TBCE, BRD1, IFFO2,
ADAMTS16, ZBED11, H1-6, GMNN, TLE1, GOSR2, KLF10, SH3RF2, WDR76, RBM39, TRAIP, FAM220A, PLEKHF2, CITED2, FMNL3, LYSET, ZNF589, TNFRSF10B, OTUD7B, IRAK2, NAT9, KLHL25, H4C15, PRKAB1, TRPM4,
OR2B6, ZNF599, ZBTB48, REPS1, FGFR1OP2, CHST3, NFKB2, RIC8B, KCNJ2, H2BC15, CIRBP, GPATCH2, MAGEB18, IRF1, FOSB, IRS2, PLCXD3, RANBP3L, CTBS, MT1G, MCPH1, CEP95, ATF4, TAF13, SERPINB8,
ACKR5, ZKSCAN2, CLBA1, FNIP2, PGBD4, CLASRP, DUSP6, ATP13A5, DGKE, SAMD4A, ZNF134, PPP1R3E, GAD1, SPRR2D, HOXD11, ZSCAN32, UPP1, ZNF416, TAF12, CPEB2, C11orf71, ZFP41, RIMBP2, KLHL42, ITGAM,
H2AC4, EEPD1, PRKAG2, DNAJB2, TRMT61A, RRAGC, OR4F15, ZNF79, CDC20, MEX3B, NAXD, ATF7IP2, ETS2, BAMBI, TNFAIP3, CACNG5, ZNF888, ZNF606, H2BC17, TRAPPC6B, PRTG, BICDL1, CSRNP1, ARL13B, NAIF1,
ERV3-1, ID1, NR1D1, TYW1B, CGAS, SOCS1, ICAM1, CDKN2AIP, ZNF530, IFRD1, PVR, FIGNL1, HLF, BBS1, ZNF789, DDIT3, LRATD2, AMDHD2, YY1AP1, NOP56, SLC9A1, PLRG1, FEM1C, MUTYH, RBSN,
LIAS, KATNA1, RGPD6, FAM219A, ZBTB17, NRBF2, BCL11B, TRMO, STX3, SMG9, CAPN5, MICALL2, DUSP16, ZBTB43, SLFN5, SDC4, INTS15, MYC, PLK2, REXO1, SMG5, LATS2, ARV1, LCE3D, WDR47,
COL2A1, USP3, NOTCH1, NEUROG2, WDR45B, SPATA33, ZNF554, CXCL3, POC5, DDB2, RBM14-RBM4, STX11, MAP3K8, SNTG2, PIF1, DUSP5, SPRY4, CNEP1R1, SCAF4, ZNF697, SRSF4, ZNF543, TIMM23B, SDR16C5, ZNF394,
FHIP2B, TRIM52, SLC44A2, PKN1, NGFR, ZC3H8, ZDHHC11B, DSCAM, HPS4, PGPEP1L, SUMO4, TMEM158, EXO1, MED8, PIM3, MYLIP, VWDE, TRIM68, SRRM2, UBC, PNMA8C, TMPRSS11F, PCNA, CDKN2D, ENC1,
KLHDC9, SERTAD2, DYNLT2, RANBP10, RGS2, WBP4, RUNX1, CENPL, CSGALNACT2, PCSK5, DRAM1, KCTD7, TENT5B, SPECC1, ZNF212, AACS, CBLL1, C1orf74, SESN2, ING3, FAM90A9, TRIM26, KANSL1L, ZNF101, TMEM200B,
SYDE2, EPC1, RIPK2, TIPARP, ALAD, SARS1, DUSP8, SELE, SNAI2, H2BC5, ZNF669, PTPDC1, ZNF738, NSUN5, BCL2L11, SLC25A16, TUBE1, AKIRIN1, C12orf76, ZNF441, EDN1, IQCB1, MEX3C, AKIRIN2, NUAK2,
FAM24B, VAMP2, MT1E, HBEGF, RGMA, ZNF317, PIGC, PTPRR, PPTC7, PHLDA1, SPRY2, RFPL4A, RFXAP, TENT5C, DHRS9, NFKB1, FOS, RAB3IP, MANBAL, PRKRIP1, H2BC11, PPP3CA, PLEKHM2, YARS1, LENG8,
MRAS, BIRC3, MOAP1, ZNF703, DDIAS, RP9, CENPU, TSC22D3, HROB, ARRDC4, MTHFD2L, PGGHG, H2AC25, PPP1R15B, LRRC37A2, H2BC21, CFLAR, NOCT, H2AC6, SLC25A44, NPL, ZNF266, ZNF10, SULT4A1, CCN2,
TBX2, ZNF670, SNX19, HOXD13, TSPYL4, TJAP1, IER5, SRSF7, CFAP95, SAXO6, LOC102724023, TRIM35, HDAC3, STK40, ZC3H12C, LTB, IL18, ID2, PELO, PCSK1, DCUN1D3, WDR62, BTG3, NSMCE3, ZNF473,
KANSL2, PSTK, NKX3-1, CPNE7, H3-3B, IRF7, ZNF333, ZNF501, GDF15, ATP6V1B2, FICD, P2RX2, GPNMB, EXT1, ATXN1L, FBXO45, CLDN1, SMARCD2, PGA4, ZNF263, COLEC11, ZNF574, SETDB2, ZNF26, GORASP1,
PTRH2, ALG2, KDR, PANX1, HLA-E, ATF3, SLC25A25, C6orf58, ERN1, DCUN1D2, PPP2CB, DLX2, TCHP, NPPB, NOTCH2NLC, ZNF875, GPCPD1, ARFRP1, JUN, ABHD5, PCGF1, SLC38A1, DUSP3, ZNF202, DNAJC27,
RYBP, FOSL1, TGDS, PRRG4, CLN5, GNG2, ZSCAN26, RUFY2, ZNF3, CDC25A, VSIG2, LTA, METTL22, FRG2B, PMAIP1, FAM222A, GAS2L3, ARL14, TSC22D2, ING4, DPF2, OSGIN2, STK17B, TSLP, HUS1,
DUSP12, MED10, JMJD6, EIF4A2, CREBRF, CCNL1, ATP8B1, NFYC, POU3F1, TBX3, CSF1, TBP, CXCL1, PABPC4, ELAC1, TOX4, MAP2K3, ZBTB49, ZNF598, TAF1D, SMNDC1, GON7, TXNL4B, BAIAP3, WDR73,
NTSR2, ABTB2, SLC35G1, DNAJB9, MAPRE2, PRPF38A, HCCS, NCAPH2, LOXL3, IFT46, TRAF6, RMC1, RELB, ISL2, DUXB, KLHL15, CHKA, EPHA2, PCDHGB4, CCM2L, NRBP2, TIGD6, ZNF627, GUF1, SLC25A33,
GEMIN8, ZNF777, FAHD2A, RSRC2, TMEM265, ID3, THBS1, TRIM62, CDKN2B, ARL4C, RBM7, TNF, NEDD4L, GARNL3, PFKFB3, TIFA, H2AC7, ZNF222, RND1, SCN10A, UFM1, C6orf136, AMOTL2, CWC25, FCMR,
MAP1LC3B, CMTR2, RFC4, ENTREP1, TUFT1, PCLO, MIS12, HERPUD1, SLC3A2, BRD2, CXCL2, PHLDA2, KRT75, KLHL31, ZNF750, H2BC12, PRDM2, MBD1, EIF5A2, SRSF3, SPEF2, STARD5, MAPK8, NBPF3, ZMYM5,
GOLGA6L10, VGF, TADA2B, NFKBIZ, H2BC4, ZNF816, TAF9, MYT1, ZNF140, IL6, TCF19, SLC26A6, MT1B, SH3RF1, DRGX, CFAP20, CD83, CRYAB, TXNIP, DCAF15, SNX5, PEX39, ZBTB5, SIRAL1, AZIN1,
RBM4, MPP3, LONP1, FBXW8, KCTD5, FAM110A, TAF7, VPS37A, OTUD3, RAD54L, MYNN, EPHX1, PLPP3, C3orf80, SLC9A9, POLGARF, PCF11, VMP1, RBM15, GMPPB, ACKR3, TNIP2, LNX2, HPCAL4, FMO4,
C11orf96, NOTCH2NLB, IL9R, SLC22A10, OR10AD1, UNC119, CYLD, ZNF44, MAFF, ABCA5, FRS2, MCL1, ZSCAN21, JAG1, SNAPC1, SLC41A1, TNFRSF10D, SLC30A2, MED29, AEN, CNKSR1, ZNF680, TERT, TES, ZNF410,
RRAGB, ELOVL3, DHRS2, PI4K2A, CCNB1IP1, VAMP1, C6orf120, PARP15, AKAP17A, ATXN2L, TMEM170A, CD300LB, H1-0, ANKRA2, PRPF3, ZNF397, ZNF430, ZNF365, NR2C2AP, DUSP10, VSTM1, TBC1D22B, FRG2, ZNF23, VAPB,
ZNF622, PCGF6, CLDN23, PRPSAP2, HJURP, H1-10, APOLD1, PEX11G, PPP3CC, SNAPC4, CCDC150, SNAI1, YJU2B, CHFR, SLC25A21, ANKRD13A, ZNF367, MT2A, KLHL20, VPS37D, NBPF11, CNNM4, NFKBIE, UIMC1, TRIP4,
GCC1, NCBP2AS2, COQ10A, PTHLH, MOB3B, CNKSR3, SAAL1, ITPRIP, TMEM39A, STX1A, YPEL1, ELOVL7, STAT5A, LPL, RNF150, KHDC4, RPGR, TMEM169, DNAJC1, ZNF646, SELENOS, HARBI1, DHX34, MTMR10, CWC15,
RMDN3, CDKAL1, LHX6, DLL1, KIFC2, TIGD2, GIMAP5, ANKLE2, NEDD9, SMIM29, ETV3, EGR1, TYW5, FAM53C, GPT2, POMZP3, TOP3A, SLC7A6OS, AARSD1, BCL3, ZNF296, CPEB4, CEBPD, BHLHE40, ARRDC3,
ANKRD33B, SIAH2, SLC30A1, SMURF1, MS4A3, MAN2A2, CREB5, BIRC2, WDR27, SH2B1, PTGER4, CYB561D1, PRR23D2, ZNF304, HINFP, NFKBIB, SLC16A14, RXYLT1, ZFP36L1, EIF1, STAT3, TRIM36, PCNX2, RIOK3, PPP1R15A,
SIPA1L2, RCAN1, VPS37C, ANKRD54, STOX1, HSPB8, MYCL, SCN1A, LRRC57, BMAL1, SNX11, LDAF1, NFIL3, CILK1, NINJ1, ALKBH3, PTTG1IP, GPR3, U2AF1L4, MYCT1, FAM133B, HOXB9, BTN2A2, H1-2, AKAP8L,
ANKRD1, AP3S2, ZNF841, FAM168B, H3-7, ZNF251, UGCG, KLF6, TRAF1, SERTAD1, INTS12, SAXO2, HAUS3, PNN, TMCC1, MKRN2, SOD2, CXCL8, ZC3H6, ICOSLG, TNFAIP2, OTUD6B, STIM2, ANKRD42, PISD,
EIF5, SHLD3, ASNS, MSL3B, PPP2R3C, H2BC9, RETSAT, C5orf34, GADD45B, ZC3H11D, POLR3C, ZFAND3, GDAP1L1, PCDH1, AP3B2, CEP89, CSRNP2, NVL, SPNS2, FKBP5, SEC14L2, GCH1, PITHD1, ALDH1L2, NUDT16,
CSRP1, IL33R, ST7L, PIK3IP1, MYO1D, ERAP2, RABGAP1L, NUAK1, N4BP3, TEX261, ZNF22, LIMK2, MAPKBP1, TMEM198, CNTROB, KLF11, CAPRIN2, PTX3, RHD, TCIM, HMGB2, TMEM8B, RNASEH1, BNIP1, PNKP,
PDRG1, ESM1, KHDRBS3, MT1F, PTGS2, CEP85, TRIM66, FANCE, FGF9, ETS1, ZNF14, RND3, PMS2, EREG, PLK3, TPST1, EID2B, DLL4, PPP1R12C, CRTC2, B3GNT2, ERRFI1, C11orf68, SULT1C4, RABGGTB,
NMT2, ARFGAP2, COMMD2, SF1, TNIP3, BTG2, SMPX, AMFR, SPTY2D1, PER1, KLF4, DNAI1, VCX3A, SIRAL2, SAV1, GABBR1, MSANTD2, ZNF329, ARL14EP, BRD9, MT1X, CCDC78, CCDC174, ITFG2, CDCA5,
ZNF213, TROAP, TACSTD2, RHPN1, CSTF3, TRIM43B, UBE2D1, NFKBIA, ZNF280C, TRIM39, ETV5, WBP2NL, H2AC19, RCE1, IRF8, GGNBP2, SGMS1, STX12, USP36, DDX11, TP53, ADM, PLA2G4C, YWHAH, H2AC11,
CGNL1, OXNAD1, RRP8, HELZ2, CHCHD7, ELF3, ZRSR2, PIGL, SLC6A7, GZF1, PEA15, SPATA2, SLC12A7, PRDM4, CENATAC, CD274, TPPP, ZNF695, RPF1, ZFP36L2

Down-regulated or lower (1495):
EPPK1, NF1, TLCD1, GEMIN4, CCT3, DNAJC5, DDB1, MACROH2A1, NUCKS1, MYRF, NNT, MTUS2, PPIL2, RNF103-CHMP3, LTBP3, APMAP, EPCAM, SLC18B1, FGD1, HSPE1, AGMAT, ZNF609, GCN1, JKAMP, HPS6,
USF1, SEC22B, TSPAN14, SETD1A, PPP1R3D, SLC25A12, CMBL, ADGRG6, BACE2, LARP1, ARLN, MYLK3, FBXL19, CD55, CFAP36, GNL3, CHST12, ZDHHC5, TRAPPC1, SH3D19, SBNO1, CARMIL1, STARD7, LDHA, GIGYF1,
RPN1, DLAT, LRFN3, HHEX, TMED10, HNRNPDL, PPM1G, C1GALT1C1, BAHCC1, HADH, RPRD2, CELSR2, MYO18A, FTSJ3, REXO2, FSTL3, NES, FTO, CMIP, EIF2AK1, MED11, NXPE3, CBFB, CCT6A, TMEM177,
RXRA, SERPINH1, BLMH, DPY19L1, EBPL, HERC2, GATAD2B, JPH3, CHD4, DNAJC12, SLC16A6, NPC1, OXA1L, EMC1, NCAPD2, AGPAT3, SRSF1, ZNRF3, MSN, KDM3B, UNK, GRAMD1B, ATRN, LAMC1, HSPA2,
MAVS, VDAC3, COPB2, PRCP, HEXIM1, ATP5PF, SEC14L1, AGRN, ATG2A, UBE2V1, MPP2, MGLL, MYD88, TAF4, NUP210, TRIM32, BEGAIN, MOB1A, STT3A, CHGA, SNTB2, GJB5, TUSC1, THRAP3, SORCS2,
SIN3A, POLR3H, PSCA, THAP11, CPA4, AQP3, NONO, GOLM1, PLXNA1, TUBA1B, BLVRA, GNPDA1, NCSTN, NCAPD3, CTTN, CCT8, ACTRT3, POLR1G, B3GNT3, FASN, ITPKB, SELENOF, TANC1, TBC1D14, WNT5A,
PTPMT1, CELSR1, EDN2, FABP3, TM9SF2, PRR5L, TOMM70, RRAS, SOX12, NOTCH3, SEPHS1, FZD8, SDC1, PLXNB2, ABCC2, ZBTB22, SLC16A13, ZNF526, MAX, PHKA1, FGFBP1, RBFOX2, PALMD, SNX27, UBE2G1,
PANK4, P2RX5, PLAC8, SEM1, STARD8, LAPTM4A, ORAI2, SLC61A1, PSMD10, NPTXR, CYB5B, LNX1, CDS2, CYB561D2, MYO9B, GNPNAT1, EPOP, PBDC1, CLMP, CCNF, BLCAP, CRYBG2, TRIM27, GTSE1, CTDSPL,
FBN1, PRKAR1A, TSPAN8, HIP1, PCLAF, ABHD17C, TPM4, BLOC1S1, KCNC4, TIMP2, ELP5, TSPAN3, NOP16, TLE3, CDK9, PLEKHH3, ARL6IP5, C3, OAS1, PCGF2, AP1S1, EDEM1, KIAA0930, AHDC1, ALDH1B1,
ATP1B1, SLC16A1, ROBO1, MRPL45, UBE2R2, TTYH3, LTBP4, PLEKHA2, PAQR7, LONP1, CSDC2, POGLUT3, INSIG1, GRN, MEAK7, PPA1, SNRNP200, IFIT1, SCGB1D1, ANKRD24, WFDC1, CDC26, GRID1, RDH11, AP5B1,
MTHFR, ANKH, MAOB, VASH1, CREB3L2, CUX1, GPRC5A, AJM1, IFT25, ALDH6A1, DNAJB12, CCN5, DIAPH1, CA12, ASPNAT, ATP7B, SVEP1, PPARGC1B, LGALS3BP, PMPCA, ARHGEF10L, WSB2, DPEP2, ZNF528, ADAMTS15,
CLNS1A, NDST1, SSR1, LIMK1, EFNA4, RBMS2, IGF2BP2, C8orf58, PBX1, HCFC1, STRN, SNRPE, FBXO34, CHD3, GNAS, MCM3, SSBP1, SMARCC1, GSTM3, WDR6, SPTBN1, TCTN2, KIAA1549, CARD16, NT5DC2,
RTCB, STS, PSMB5, PHACTR4, SRGN, PDIA4, PIGU, ABCG2, FOXQ1, PTBP3, C1QL1, FDX1, IFITM2, TMT1B, DGCR2, UQCRH, SF3B3, IFITM1, LDHB, PHF8, P3H1, PGRMC1, CDK18, PLA2G4A, VAV2,
PEX26, CALCOCO1, ABHD15, MTMR1, ADH5, GRIN2D, TMEM248, PDE1A, AKR1C3, AFAP1, CBX2, POM121, CTDSP2, UNC13A, POGLUT2, SOAT2, INCENP, SLC17A5, RAB13, RNF182, UBTF, CD24, COX7C, CAPZA1, TFDP1,
SDHA, PEX5, MAPKAP1, LGALS1, FKRP, TUBA4A, ANXA4, DHX33, MORF4L2, C1QTNF6, CRTC3, TMEM203, AMMECR1, NPNT, LGR4, CASP2, WIPF1, ANPEP, SLC38A10, ZMYND19, MSL1, PLBD2, PRXL2A, CPNE8, NREP,
DOK4, COX15, CALR, CLSTN3, TBC1D25, NPRL3, TRABD2A, SLC39A9, TUBA1C, DLX4, FOXK1, IKBIP, MIEF2, C1D, PRKACB, TBL1X, HNRNPUL1, PPT1, UBE2Z, PGAM4, HPDL, OGFR, PGPEP1, CNN3, GLOD4,
ESRP2, ABL1, EIF1AD, LRP8, LRP5, SLC39A7, PDE3A, TUSC3, SYNC, MST1R, BICRA, CELSR3, GYS1, APEX1, SLC7A2, LYPLA2, ARHGEF17, WWC3, SMU1, ERCC3, NPR2, TMEM59, PARP1, PTMA, PFN2,
PXDN, POLA2, HOXC4, SCO1, GALNS, HOXC11, SMIM44, CDC42EP2, PLOD1, PLEKHA6, CALM1, HRNR, MICU1, FZD2, TNFRSF1A, NF2, ARHGEF11, PTGFRN, CALM3, CDK2, ANXA1, SLC25A3, SLC19A1, MTARC1, C4BPB,
USP6NL, IGF1R, KANK1, EEF2K, ARPP19, ST6GALNAC6, ZFYVE21, ABCC5, PROS1, CTNNB1, PARK7, ERC1, MSRB1, UGDH, NDUFS1, SACK1D, LRPAP1, ATP1B3, ECI2, ACAA2, H2AZ1, QSOX2, FADS2, LDLRAP1, PDE4D,
RAB7A, KDM5B, GIT2, GJB3, KHDRBS1, DIABLO, WDR55, ACTR5, UQCRC2, ERLIN2, WBP1L, SLC7A5, TBC1D10B, SLC7A1, TNRC18, GPER1, BTN3A1, RTL6, GNB1, HTRA3, SASS6, CENPB, PTPRB, IRF2, SEL1L3,
ZMIZ1, DHRS13, DOLK, PAFAH2, FAABTP, POLR1A, ITPR1, ENTREP3, EI24, MMP17, ENG, FDFT1, CD9, KDM1A, PDHA1, COL4A2, RBBP4, ATXN7L3B, NHSL3, SUMO2, HYAL2, GTF2A1, PSMD7, HOXC10, SAMHD1,
EIF4E, RPTOR, IGFBP1, ZWINT, L1CAM, RABL6, BLTP2, AHNAK2, PPIF, GNG10, ST8SIA4, TBC1D2, AGBL5, B3GNT9, PAFAH1B2, TPMT, ANP32A, SPIN4, GTPBP3, DHX8, PIGK, MINPP1, CALU, LPCAT1, PODXL,
BAG1, NRARP, OXCT1, PITPNM2, MN1, CD46, SNX33, HSD17B7, ATXN7L3, ULK1, MCU, NIPAL3, RAB40B, EXOC6, HSPG2, RRM2, CYFIP1, MARCHF6, SEPTIN8, BAG4, KPNA2, LAPTM4B, PRCC, TMED2, KIRREL1,
TGM2, RALB, RNF220, STXBP1, NR2F6, L3MBTL2, PDCD6, LMTK3, FSTL1, ITPRIPL2, PNKD, MGST1, PRKCD, PPP1CB, BTN3A2, ARID1A, P3H4, EMP2, CIC, MRPS27, MAST3, STEAP3, MDH1, GTF3C2, IVD,
PDHB, ARL10, ITGAD, ITGA1, EFNA3, AP2A2, ACSL4, RAB10, TRAPPC3, LARS2, CTSZ, DNAJA3, C4orf46, FOXK2, SREBF2, UBE4B, ENTPD2, RGS3, B4GAT1, KMT2D, PRORP, MUSK, SCARA3, C5orf15, ITGB1,
C6orf47, KCNN4, CEBPA, CNPY4, UGGT1, SLC45A4, RCN1, NPTX1, RBM15B, VCP, MARCKS, NDUFS5, FKBP3, UHRF1, EFTUD2, CSPG4, PTGR3, PHF2, KIAA1671, G3BP1, EEF1A1, TWIST2, PPP4R1, PRSS23, TUBB6,
PHF23, HIF1AN, SFT2D2, TMTC1, PPP1R10, IGF2BP1, PCNX3, TNS3, SLC35F6, MCFD2, MPZL1, EIF3L, ENTPD6, MRPL50, NUDT3, MMP2, SLX4, SLC35G2, THRA, CKAP4, TMEM139, PHAF1, E2F5, YWHAB, BRI3BP,
QRICH1, CD59, DDX17, CBX5, RAI1, PHB1, ACLY, CDC42EP4, PAIP1, TRIP10, IDI1, SLC29A1, RTN3, GTF2I, HNRNPF, SLC25A29, BAG2, EDIL3, NCAPH, HMGCR, KARS1, PUM1, PFKP, CBX3, MBTPS1,
LMBR1, SORT1, MPRIP, LMBR1L, GPRIN3, APOL1, ASS1, LBR, NOTCH2, EVI5, EPHB4, KEAP1, CNOT8, ST13, ZC3H4, ARPC2, HDAC1, POLR2B, OLFM1, ZBED3, EXOSC2, ZBED1, TBL1XR1, TNFRSF10A, BAZ2A,
SPG21, RAB40C, USH1C, SLC35F5, MFSD1, FOXE1, CCNJL, TIMM17A, CTDNEP1, GNL3L, NAP1L4, PLCXD1, LOXL2, ARHGEF4, H3-3B, TFAP2A, FURIN, PGM1, DEGS1, CIAO1, HTRA1, IGF2R, PSD4, COL4A6, SQLE,
MEN1, CTNNA1, AGAP3, RIOX1, STAU1, SKP1, SLC30A5, HOXC8, HSD17B4, GDPGP1, FAM117B, MXD4, YWHAQ, APLP2, HMOX1, SCCPDH, PHF6, NUDT4, RNF213, BRPF3, PIP5K1C, SLC16A3, HSD17B12, HMGN1, FBLN2,
USP13, BRAT1, SNX3, LZTS2, NPEPPS, DUT, DHCR24, HGSNAT, AKAP1, DCAF7, FOXF2, SLC25A23, TSEN34, KIF13A, LDLR, EEF1AKMT3, SEC23A, KLHL23, TSPYL1, RPL17-C18orf32, NOP14, ABCB10, SH3TC2, GNS, UBE2E3,
HNRNPA0, NEUROD1, EVA1C, MBTPS2, APP, NDC1, SLC35E3, SART3, YBX1, DAG1, EIF3B, DNAAF5, SCARB1, PIP4K2B, FEN1, CARD6, COX6C, VANGL1, ELOVL6, DLGAP4, SPINK6, ABR, RAB8A, KIF26A, COL5A2,
RARG, HNRNPM, ZBTB47, YWHAE, GEMIN5, CUL1, ATP6V0E1, CDK1, TRIR, IDH3A, STRIP1, TRAM2, CDKN2C, ALG8, HNRNPH2, INSR, GALNT2, RPL22, RPL6, LRPPRC, DSG2, ST14, CBX6, IRF2BPL, RPUSD2,
CPT1A, TSHZ1, ANKRD52, GLUL, TRRAP, AMOTL1, CDK2AP1, HNRNPR, RPL7, KCTD12, DNASE1L1, IDH1, GLI2, ZNF395, PRDX3, MUC5AC, RNASE12, DCAF6, AP3S1, MAGED2, HLX, MTPN, NIPSNAP1, ZNF581, TOR4A,
FAM114A1, SEMA4C, CRTAP, SRC, APOL2, DUSP7, ARL6IP1, TANGO6, PDXK, DPYSL2, MAGEA6, RPS4X, ADGRA3, SYDE1, COA7, FECH, PWWP3A, AKR1C2, MESD, SUOX, SLC39A14, DFFA, PFKM, MCIDAS, ERH,
GNA12, NLGN2, HMGB3, PLOD3, PSMA2, PAICS, ERLEC1, KDELR2, PKD1, ACO1, ARHGAP35, LTBP1, NACC2, TUBGCP2, PDP2, KLHL13, GTF3C4, LAMA1, TXNDC5, SNX12, OPA3, SPON2, SET, OSTC, CDKN1C,
SORD, VPS29, C1S, CAMKK1, P3H3, ARPC5, SEMA4B, SDHC, SBNO2, LMAN2L, MED4, STARD4, BNIP2, HDDC2, NRM, ATP9A, KIAA0319L, DBNDD1, CTSC, PLEKHG2, CPTP, MYO1G, PSMD5, TMEM170B, P4HB,
PMPCB, ACTG1, CPM, BCL9, RTL8B, CCDC71, AIF1L, TAF8, FLG, PSMD11, KCNAB2, PDIA6, TSPAN6, NQO2, RPL23A, LGALS3, MKKS, FOXRED2, ANKFY1, HOXA13, LRG1, EIF4EBP2, ST3GAL2, HNF1B, NCBP3,
ZNF384, PDE7B, SEC23B, NRG4, SLC45A3, PDE8B, MEGF9, SEMA3F, ZNF618, SIPA1L3, HSPA8, PXMP2, IPO5, PDE2A, ZBTB7C, VDAC1, ZBTB42, KLF13, DGKD, SEC16A, MARCHF9, TSKU, MTCH2, PDIA3, KMT2B,
CCM2, TLCD3A, CREM, DDR1, VTI1B, CES2, TMEM147, RASA3, PYDC1, PCSK9, MGAT4B, MRPL19, OAS3, RNF149, SLCO4A1, GOLGA2, TNRC6B, TOR2A, EPB41L1, PDCD4, TTC33, ACSL1, SMARCC2, DIP2B, MCUR1,
GHITM, MRGBP, SPCS2, CRYZ, ZFYVE26, UBFD1, PPP1R3G, OTX1, SPAM1, KIF4A, GART, SYCP2, HMGB1, IGSF10, SNUPN, ELFN2, GKN1, MAGEB2, EIF4ENIF1, F2RL1, USP22, ZNF217, NPTN, OBSCN, PBX2,
MGRN1, NR2F1, BICRAL, COL25A1, CREG2, KANK2, CSNK2A2, CTC1, RPL14, PGK1, DEPDC5, EID1, MYCBP2, FRAT2, ZDHHC2, RUNX3, MRPS34, HOOK3, TAGLN, AK6, TMEM127, NBPF20, COL4A1, MIDN, SSTR1,
F11R, GTF3A, UBE2A, AGPS, SPPL2A, LENG9, CHST14, HOXA10, ARL8A, PDF, PRR3, B3GALT6, MAP2K6, ALDH2, AREL1, SMOC1, DDX23, BDH1, PITPNB, UBL4A, UNC13B, KIAA0232, ARF3, UBE2C, HDHD3,
MEGF8, JAG2, SLC25A1, ALDH5A1, WIPI2, LPCAT4, HYAL3, DENR, TOP2A, PIAS4, NDUFS2, MCAM, MPZL2, ARAP3, LUM, HTR1D, HEY1, MCCC2, CANX, SEMA3B, SMARCAD1, XYLT2, MECP2, OAF, MEGF6,
TOP2B, METTL9, ABCC1, GAS6, PLXND1, WDR82, CXCR4, ZNF579, CREBL2, CISD1, ACTR2, SFXN1, ERGIC1, GCSH, ZNF639, PUDP, NCS1, GLMP, MAGEA3, NGRN, SLC35A4, PDE4A, IL13RA1, TARDBP, MTHFD1,
TBXA2R, TMEM97, ABCE1, KDM2B, SACK1H, RNF43, CCDC102A, RBM15, DDX6, AGL, AHRR, DAND5, CAMLG, RAP1GAP2, TMEM106B, PPP1R9B, MAP3K1, PIGN, PTGS1, SERPINB1, CCDC12, MCAT, B4GALT1, TUBB, UBAP2L,
KDELR3, TIMCC, B4GALT5, RETREG3, SLC39A8, ZC3HAV1L, SLC39A10, SRSF2, SMARCA1, DAB2IP, TRIM7, OR51B4, HNRNPD, LASP1, DDIT4, RPL36AL, SOD1, WNT7B, FBXO21, PGAP2, CHSY1, BLOC1S4, TAPBP, NSF, CACNA2D1,
C11orf58, SPPL3, TRAPPC4, SNU13, CHDH, TP53BP1, NABP1, MNT, PCOLCE2, PM20D1, ITM2B, MTAP, JADE2, GID4, PHF13, PPL, NOL4L, SCIN, BCL9L, PHF12, PERP, ARHGAP23, PTPRS, FITM2, SETD1B,
RBL2, MPP3, UQCRB, TMED4, EARS2, ARID3A, PRUNE1, YARS2, MTCL2, MLLT6, ZBTB7B, BRD3, FBXW11, HOXB3, LITAF, MORF4L1, NUMBL, HADHA, TFPI, EEIG1, ERBB2, TANC2, CXXC5, AREG, RBM23,
PHETA2, LAMB1, NOMO2, SNX4, CDCP1, CARD10, BUB3, RRAGA, VIPR2, HFE, PDGFB, MEX3A, TBC1D16, RPL5, RCC2, MSI2, TOGARAM2, ZMYM3, PBXIP1, PIK3C2B, MYADM, ACTN4, CHPF2, SUN1, ATP5F1A,
ITFG1, LNPEP, PDCD11, UCK2, SRXN1, SMARCA4, VWA5A, RPL3, CD109, TMEM258, MAP3K10, VPS25, GPR107, BTN3A3, PTGES3, AMIGO2, TWF2, COL4A5, TGFBR3, IER5L, JPT1, PPP1R26, SLC41A3, MUC13, VKORC1L1,
RTL10, CLPB, ADAR, OASL, PARP9, TXNDC15, SLC35E2B, UBA52, DAZAP2, CLIC3, RPN2, CENPW, TGIF2, SCARA5, BDNF, CCNO, FKBP9, ABCD1, KAZN, LAMA5, EEF1AKMT4, TMT1A, DNAJC14, PIK3R2, PSMA5,
EFEMP1, NUDT5, PPIP5K2, EXT2, ZNF8, MADD, C11orf86, INTS5, TGFB1, CHMP7, TIGD5, FBXL18, ZBTB4, SULF2, SRCAP, PRTFDC1, PLIN4, CELF1, SCD, COL5A1, IARS2, MRPL18, GLG1, FA2H, OGDH,
ATP2A2, GOLGA3, TOMM6, WDR1, FBXL16, CCDC32, NFS1, IGSF3, SELENOP, ZMYM1, SDC3, PWP2, ZMYND8, PEX11B, POFUT1, ELOVL5, LEMD3, EP400, ASF1B, PLAT, FZR1, PFAS, ABCF1, CCNG1, DLX1,
MSMO1, ATP5MC1, TAF15, ADSS2, AK4, GRWD1, FOXL2, CFH, GOLIM4, MMP15, KCNK1, LHX4, SOAT1, CIAO2A, PRSS21, SLC2A1, RAB11A, ARPC1A, FBXO46, POLR1B, ACTN1, LIX1L, CCDC134, LANCL1, LONP2,
SERINC5, KCTD15, MLLT1, METRNL, BLOC1S3, SPOP, PDGFA, SERTAD3, KIAA1143, TM7SF3, GEMIN6, OLFML2A, CBR1, PTPRJ, IRX3, TMEM185B, LYPD3, ISCU, CLSTN1, AKT2, CASTOR2, TM4SF1, HDAC2, DYNLT1, HTATIP2,
CTDSP1, SYNGR2, SYVN1, ABCD3, LMTK1, CYP51A1, MEAF6, EHD2, MAGT1, WDR81, JPT2, ACP2, SP8, SEMA4D, KMT5C, CERK, CALM2, RAB5B, PCYOX1, VIM, CD44, NSDHL, NMT1, ZBTB7A, SHISA5,
KPNA6, ZNF764, PPIC, LRRC42, POU2F1, ESD, HIBADH, FOXA1, PLEK2, TRIP13, EIF4E2, ZNF469, FBN2, MYO1E, CTNND1, PNPO, RALGDS, WNT3, PLAGL2, DARS2, ITGA5, MAGEA1, SLC71A1, TMEM102, DAPK1,
TOB1, LETM1, CKS1B, PGAP4, SH3PXD2A, TMEM164, PRDX1, PWWP2B, HSP90AB1, PRR12, MRFAP1, HMGCS1, MOGS, CDA, PRAME, BPNT1, EIF4B, MRPL20, ST3GAL1, IL11

Study: GSE192771
